Teicoplanin-41 mg/kg in Saline-Rat-Bone marrow-3d
Rattus norvegicus, Enrichr library DrugMatrix

Set type: genes differentially expressed in rat or human cells and tissues after a compound
Resource: https://ntp.niehs.nih.gov/drugmatrix/

Up-regulated or higher (285):
Vdac2 Adss2 Alas2 Chd3 Cyb561a3 Tubb4b Actl6a Pitpnb Furin Smap2 Prg2 Gpsm3 Plcl2 Nup153 Ccdc59 Atp6v0b Fhl1 Slc38a2 Mybl2 Impact Cops4 Cma1 Fbxo9 Il2rg Atp6ap2
Arhgef3 Flna Acsl3 Ccna2 Etnk1 Adgre5 Abtb1 Vwf Rpl23 Iars1 Ptpa Pias1 Mki67 Nudt4 Baz1b Stk10 Ifit1 Nisch Per1 Prpf6 Atp1b3 Cdc42 Prph Spp1 F5
Rassf5 Srrm2 Ppp1r21 Srd5a3 Ddx6 Pdlim1 Septin5 Ctla2a Fgf18 Hspa5 Sltm Txnip Usp38 Tsc22d1 Tfdp1 Fech Ppm1b Selp Lig4 Ranbp9 Lars1 Kmt5c Ppif Uso1 Cd53
Tfrc Marchf6 Taldo1 Nlgn2 Cotl1 Cnppd1 Tubb5 Rbpms2 Taf4 Myh9 Fen1 Rrm1 Mylk2 Arhgap18 Spats2 Serbp1 Hnrnpm Cnn2 Sptbn1 Mbd6 Ctse Nup210 Sf3b2 Lyl1 Papss1
Ivd Rpl6 Npy Mbtps1 Fads1 Cpne3 Prr14l Sike1 Lypla2 Cdc25b Usp5 Abtb2 Azi2 Inpp5f Aurkb Rmnd5a Dapk1 Pmvk Hipk1 Sypl1 Kifc1 Rab29 Clp1 Hectd1 Srsf11
Hnrnpk Hmgb2 Sf3b3 Zup1 Anapc2 Anp32e Nedd4 Cul3 Canx Slc16a1 Cenpt Ttyh3 Clk4 Guk1 Rnf10 Cnpy3 Mrfap1 P4hb Akap4 Mpp1 Fam120a LOC682398 Lyz2 Fth1 Picalm
Wbp2 Tmpo Prr14 RT1-Da Arhgef18 Rasa3 Lcp1 Col1a1 Cpeb4 Prc1 Tcp1 Gusb Sh3bgrl3 Fam76a Morc3 Pik3cd Hmgn3 Pcna Rpl10a Lsm12 Ube2f Notch2 Irf9 Fermt3 Lbr
Btg2 Ptpro Il16 Ndufb8 Spcs3 Dars1 Gapvd1 L3mbtl2 Crlf3 Man2c1 Serp1 Scamp2 Eef1b2 Ttn Copa Cbln2 Lig1 Kel Skap2 Ubqln1 Trak2 Usp33 Prps1 Resf1 Trappc1
Hmgn1 Tent4b Baz1a Acsl4 Ccnk Pla1a St3gal5 Pnp Dhrs11 Prr13 Cavin2 Pan3 Dek Ifrd1 Eif3a Mknk1 Ctcf Wipf1 Tmcc2 Rbm39 Arrb2 Chtopl1 Nploc4 Tyrobp Degs1
Gypc Rnf5 Rpl12 Sparc Snx3 Ywhah Stradb Pole Amfr Gp5 Ivns1abp Igfbp5 Hemgn C17h6orf62-ps1 Rnps1 Cert1 Hbs1l Hnrnpf LOC120101643 Abcb10 Dennd4b Cdv3l1 Ccdc47 Mgat3 Tpm4
Ythdf1 Ptpn11 Cd36 Myof Mob1a Emb Slc7a5 Lgals3bp Ncln Arap1 Klhl42 G3bp2 Rps3a Fgl2 Hnrnpa1 Sirt7 Lrrfip2 Atp5mc3 Cnot9 Vdac3 Dusp2 Ptpn18 Dync1i2 Tln1 Rb1
Lsm14a Gatad1 Ralbp1 Sert1 Ibsp Oxsr1 Commd6 Minpp1 Armc8 Dot1l

Down-regulated or lower (315):
Psmc4, Mmp9, Cr1l, Rcn3, Trappc4, Haus4, Anp32a, Ap1s2, Racgap1, Btf3, Cops6, Arl8b, Brk1, Fcnb, Psmc1, Hmbs, Cebpd, Nfe2, Pts, Lyar, Qki, Txn1, Cdc50a, Nedd8, Zfx,
Atp5f1c, Hopx, Ucp2, Tpt1, RT1-DMb, Polr2f, Phb2, Urah, Hspa8, Adora3, Cox18, Mrpl41, Ubl4a, Pabir1, Mrpl15, Myl11, Prdx1, Espl1, Tsc22d4, Pgam1, Itpa, Rab8b, Dohh, Nkg7, Dnajc8,
Alox15, Atp5mc2, Tcp11l2, Psma6, Ptpn6, Srsf5, Dennd5a, Rpsa, Calm2, Lcn2, Pth2r, Atp5mc1, Vim, Cdh1, Fgf9, Tmem50a, Rec114, Ddx42, Emc10, Acyp1, Hmox1, S100a4, Psmc2, Ier2, Macroh2a1,
Gpr21, Rsl1d1, Bach1, Lgals3, Acta2, Dnmt1, Ndufa5, Ankrd13c, Zbtb7a, Abcb6, Fzd5, Ndel1, Mpst, Atp5po, Nap1l4, Pnrc1, Jmjd1c, Psmb3, Ypel3, Cox5a, Dnase1l3, Sod1, Dynll1, Stip1, Snrpel1,
Stt3b, Pqbp1, Fuca1, Cdc42ep3, Urod, Tpcn1, Arhgap45, Nme2, Fos, Use1, Cxxc5, Atp1b1, Nomo1, Plac8, Mrpl17, Anxa1, Erp29, Snrpb, Zfp36l1, Cdr2, Fcna, Gda, C1qa, Mrpl27, Arhgdib,
Nek7, Ybx3, Selenoh, Prdx2, Rpl32, Sub1, Ccni, Nup93, Puf60, Slpi, Xpo7, Babam2, RGD1561181, Ctbp1, Rps17, Coxfa4l3, Kdelr2, Ifngr1, Psmc5, Msh2, Chd4, LOC120102456, Rps8, Ran, Eif4e,
Hprt1, Cdk1, Cxcl12, Arf4, Lsp1, Clta, Rgs2, Rpia, Capg, Wdr83os, Ints14, Uba2, Atp5f1a, Lrg1, Ccl6, Exosc7, Cd37, Rbm8a, Prpsap2, Rpl21, Zfp36, Psma5, Alad, Zranb2, Hp,
Mrpl43, Vsir, Dusp7, Bola1, Smim7, Ppp3r1, Mvk, Nptn, Pglyrp1, Rpl39, Tbca, Uqcrh, Eif4ebp1, Sdf2l1, Creg1, Ccnd2, Smad5, Ctsh, Casp2, Stmn1, Popdc2, Slc7a7, Chst12, Srgn, Arl6ip5,
Sdf4, Cstb, Cfl1, Psme2, Ldhal1, Arf5, Memo1, Hspe1, Smox, Bcl7c, LOC366772, Mmp14, Atp2b1, Mxd4, Mdh2, Il1b, C1qc, Dhrs1, Limd2, Gpnmb, Akr1a1, Lamtor2, Rps5, Vps51, Bri3,
LOC685548, Banf1, Mgst1, Ndufv2, Sec23b, Khk, Rab11a, Cd74, Ddx27, Ndufa3, Eif4a1, Selenow, Rbm17, Aldh3a2, Psme1, Ap2m1, Rps10, Polr2g, Ggh, Rps11, Tacr1, Nop53, Unc93b1, Pdcd6ip, Oser1,
Gclm, Rps6, Gstp1, Eif3h, Gpbp1, Cuta, Ldha, Tarbp2, Exosc4, Cope, Rnasel, Pgk1, Mrps23, Tmed7, C1qb, Imp3, Ca2, Rps15, Ndufb7, RGD1564906, Raly, Park7, Stx5, Ak2, Rbbp7,
Rsrc2, Psmb4, Fcgrt, Tmem263, Acaa2, Tuba1b, Rps20, Rpl13a, Lsm5, Carhsp1, Clns1a, Isca1, Atp5mf, Tspan8, Ssr2, Snrnp27, Atp5f1d, Ifrd2, Apoe, Ceacam1, C1qbp, Rnaset2, Arl4a, Kcnn4, Aif1,
Luc7l2, Churc1, Calm3, Pgls, S100a9, Tmod3, Fbl, Bpgm, Mrpl18, Rilpl2, Rack1, Ndufb11, Pcbp1, Rpl35a, Gpcpd1
